Gene set: GSTO2
Species: Homo sapiens
Database: Harmonizome dataset LINCS L1000 CMAP CRISPR Knockout Consensus Signatures
Description: glutathione S-transferase omega 2. The protein encoded by this gene is an omega class glutathione S-transferase (GST). GSTs are involved in the metabolism of xenobiotics and carcinogens. Four transcript variants encoding different isoforms have been found for this gene.[provided by RefSeq, Jul 2010] (NCBI Entrez Gene Database, 119391)
Link: https://ncbi.nlm.nih.gov/gene/119391
Set type: gene perturbation
Association: gene-gene associations by differential expression of gene A following perturbation of gene B
Measurement: gene expression by L1000 assay

Increased expression (250):
GNAS, CDCA4, SFRP1, IKZF1, ALDH1A1, TGFBI, RPS4Y1, AHNAK2, LGR5, CXCL5, DHDDS, MT1X, C3, COL15A1, EDN3, SORL1, KRT81, SORBS1, KANK1, ATP6V0E2, S100B, MB, SERPINA3, PUF60, BEX1,
PLK1, FCGBP, LTF, APOD, LRIG1, ZFP36L2, ALB, F5, SALL1, TFPI2, MT1G, UCP2, VIM, CTSG, POU2AF1, FYB1, GABRP, FABP7, SERPINA1, ADH1B, MTUS1, CSF2RB, AKR1B10, FGG, ASPH,
MT1H, PROM1, F3, FGB, ADAMDEC1, DEFB1, PFN2, HSPA1A, ARHGEF40, TNC, PLXNC1, STC1, SLC7A1, MT1E, HSPA6, DDR2, COL18A1, ITIH5, ABCA8, MT1HL1, FGL2, CROCCP2, BASP1, SMARCA1, SELENOP,
PCNA, VLDLR, HSD17B2, PLOD2, DEPTOR, ARHGEF6, EDEM1, MFAP5, SLC5A6, MT2A, HEBP2, PEG10, S100A12, SPOCK1, FABP4, ELOVL2, VAMP1, ADIPOQ, HLA-DQA1, RARRES1, ZEB2, GOLGA8A, HLTF, HHEX, ADAM28,
ACO1, DIO1, RUVBL2, ERAP2, BOP1, MAN1C1, S100A8, CLDN8, CLTB, COQ8A, LIPG, AKR1B1, CD36, RGS5, DHRS9, RERE, LOXL2, TMX4, SNRNP70, IARS2, GALC, NINJ1, TADA2A, SLC6A14, BAG3,
ELK3, ITIH2, GPATCH8, LYN, PLIN1, RNF128, SRPX, UGT2B28, CYTL1, APOC2, EREG, SCD5, RELN, HNRNPM, TUBB3, TNS3, PRAME, COL4A6, FCN1, LYST, LYZ, ACTG2, ST3GAL6, ABL1, PLS1,
IRS2, PRKCA, REV3L, CD44, PLCB4, CYBB, TLE4, KRT7, KCNJ16, EPB41L3, SOX11, G0S2, AK4, KYNU, FGF1, RTL8C, GLA, ACSL1, CXCL9, SLC39A14, ZNF512B, MAPK6, ADM, RNASE2, PNMA8A,
DMD, PGAP3, OLFM4, NME4, ZBTB38, NFKBIE, PEBP1, AP1S2, SELL, MS4A4A, MTF2, SCRIB, ITGA3, PARP4, P2RY14, TPCN1, ST6GALNAC2, PCLAF, ERBB2, VCAN, APOB, IRS1, RTN1, INHBB, FN1,
UBR4, CCL19, AHSG, CHGB, TOP2B, HOXB6, MBD2, IFRD2, BTBD3, APOH, AHCY, QPCT, LY75, OCRL, ACD, HLA-DRB1, PLPP2, CXCL8, SPEN, OPHN1, CYRIA, DHRS3, PPIF, ATP1A2, TCL1A,
CAB39, DCHS1, IDH3B, PDE8B, PHLPP1, NID2, NACC2, MITF, CNP, LGR4, TNFAIP2, JARID2, MAP3K8, PFKP, GSAP, NT5E, SLC25A13, VTCN1, CD74, PLCE1, REG1A, PDLIM4, SPRY2, CTSB, MS4A6A

Decreased expression (249):
AQP3, ADIRF, CDH11, FOLR1, MEF2C, BGN, PPP1R3C, PAPSS2, HAT1, SIRT3, MSLN, RTN2, COMP, TMEM45A, CD9, TMSB15A, ARMCX3, CHP1, ACP5, MXRA7, RHOB, CACNA2D2, CD52, ATP2B1, ISG15,
EMP2, TBX2, BEX3, NUPR1, TARP, ELN, SYT1, FAR2, SLC1A1, GPSM2, IRF7, IFI27, LAMP3, NRGN, DAPK1, RBM34, CSRP3, PENK, TPBG, TIMP3, IGFBP2, TCEAL9, TNNT1, NEFH, IFITM1,
WLS, NFATC3, COL11A1, SPINT2, ZFPM2, NKX3-1, GGPS1, RAB8A, MAP7, IFI30, FBLN5, SULF1, MFAP2, LTBP1, H1-0, ARMCX2, GUCY1B1, ABHD4, ID4, ENC1, KIF2C, RPS6KA2, ABCC4, GATA6, SPRR2B,
NR4A1, RCBTB2, NIP7, IFI44, TACSTD2, CLDND1, TTN, SHMT2, INHBA, SGPP1, HPSE, ASS1, LPCAT1, STK10, CHMP4A, S100A7, SEPTIN10, PGM3, MAST4, P4HA1, ST6GALNAC5, ACTA1, MAMLD1, GSTA4, ADGRG2,
MFAP4, TMEM267, MYL1, CKM, HIP1, SCNN1A, DOK5, GLTP, CHKB, GOT1, NNMT, REEP1, CTSD, KRT17, WFDC1, CCN2, NR4A3, P3H2, KDELR3, LIMCH1, TWSG1, IFI6, TMEM14A, ANXA6, OSBPL8,
MED21, HTRA1, ABI2, NPR3, EGR3, DBT, GUK1, CRISPLD2, ARHGEF3, RRAS2, MYO6, COG5, AK5, TCF21, LRRC15, ADI1, ANO3, VAMP8, PDIA3, TTC39A, PCSK6, LDB2, GNPTAB, IRF9, KLF5,
VIPR1, CEMIP, PRKCI, NRXN2, PHTF2, DDAH1, S100A2, ELF3, PLCB1, ABCG1, IER3IP1, NREP, PRSS8, FSCN1, DACH1, MICAL2, HERC5, CALHM2, PTK7, KAZN, TSPAN12, DNAJC12, REL, NIBAN1, FAM171A1,
COXFA4L2, SEPTIN11, PAK1IP1, MAGED2, TYROBP, APOBEC3G, LGALS1, LY6E, RNF141, NPTX2, PLD3, CFB, CALCRL, NBL1, FKBP14, NDUFAF4, NAT1, WASF1, DEGS1, SCARB2, BNIP1, ITGBL1, RGCC, PDE2A, ZNF652,
CTH, CYP2B6, ABHD6, PPID, GLO1, ST6GALNAC4, METTL18, FUT1, SLC35E1, PRUNE2, FERMT2, ADAM12, RAB23, SELENBP1, NMRK1, YIPF5, BAX, ESRP2, TNNC2, MXI1, IFIT1, RASIP1, TIAM1, FST, SLCO3A1,
SLC31A1, LYPD1, IFIT3, SIM2, COG2, TNFSF13, COL16A1, KIFAP3, SORBS2, NUDT3, IDH3A, C11orf58, DDIT3, LAPTM4A, SIGIRR, SMYD3, MSMB, RCAN2, USP18, LIFR, CCL4, DDN, AEBP1, CRELD2
